Organism: Homo sapiens
Source: Enrichr library LINCS L1000 Chem Pert
Set type: genes differentially expressed after treatment with a drug or compound
Resource: https://clue.io/

Up-regulated or higher (41):
CCR9, HTR3A, TRIM13, SEC23A, THRA, GNAT1, IRS4, PPP2R5D, ASRGL1, ZNF839, KRT5, AMDHD2, GRID2, SLC27A3, STK10, CAPRIN1, RRP8, MAGOHB, CCDC30, RFX1, CALM1, RBM15B, CEP76, CDHR1, IMPDH1,
ZP2, KIF15, COL8A2, EI24, DDX31, TACR1, KRT31, COPZ2, LDLRAP1, USP14, KRIT1, C2CD5, SNCA, TDRD3, ADH5, CDC14A

Down-regulated or lower (42):
ACTR5, ARL1, ASGR2, ATP6V1D, ATP8B4, BABAM2, BCL7A, CADM4, CENPA, CES3, CPA2, CREBL2, CYLD, DAXX, DEGS1, DNAJC1, DR1, DUSP3, EED, EGFR, EPS8L1, FEN1, FLAD1, FLJ11292, FXYD3,
GRK3, GUCY1A2, HLA-DMA, JMJD6, KIFBP, MYL9, NET1, NOP14-AS1, PKIG, PMS2P5, SACK1E, SLC35F2, STAT5B, TGFBR2, TIMM17B, ZNF83, ZNF862

Set: CPC012 MCF7 24H-BRD-K73155123-10.0
